Larotrectinib sulfate_Hs 766T
Homo sapiens, Harmonizome dataset Tahoe Therapeutics Tahoe 100M Perturbation Atlas

Larotrectinib sulfate perturbation in Hs 766T cell line (Tahoe Therapeutics)

Set type: drug perturbation
Association: gene-drug perturbation associations by differential expression of gene following drug perturbation
Measurement: gene expression by RNA-seq

Increased expression (100):
CD55 MYOF HSD17B2 RICTOR ITGA6 TRIO CEMIP RAI14 ITGA2 CAPRIN2 NEK7 TIMP3 PDE4D ARHGAP29 ITGBL1 DOCK9 MACF1 RIN2 BCL2L1 UTRN PDLIM5 SLC5A3 KDM7A NRG1 ARHGEF28
DOCK5 CRIM1 FNIP1 OSBPL6 DOCK4 GPRC5A PALM2AKAP2 SLK BLCAP APLP2 UBA6 MSN DDX60L MAP4K4 ST3GAL6 FAM3C ETS1 MEF2A ZEB1 LAMC1 ADAM10 TAPBP IVNS1ABP UACA PRELID2
CDKN2A CD47 DUSP4 PICALM NFAT5 BNIP3L MYO10 PPP3CA RBMS2 NAMPT FMNL2 FOXP1 YBX3 ITCH PTPN1 CEP170 SLTM DST ARHGAP21 RERE FRMD6 PTPN13 RB1CC1 AHNAK PARP4
PODXL RUNX1 GRIA1 ITSN1 ZNF292 SLCO4A1 PPFIBP1 PLEKHA1 KDM6A IFI44 FHIP1A ADSS2 JMJD1C SLC20A1 BCAR3 NAV2 UBE2H PCCA APP DDAH1 SBF2 DCBLD2 BHLHE40 PTPN14 REV3L

Decreased expression (100):
GAPDH TMSB10 TPT1 PTMA HSPA5 S100A10 RPLP1 RPLP2 RPS8 HSP90B1 HLA-B RPS6 MT2A RPS21 B2M RPS13 RPS19 HM13 LMNA RPS24 MTSS1 IFITM3 NDRG1 LOC112694756 RPL11
RPS25 RPL23 STC1 HSP90AA1 ATP1B1 GNAS S100A9 RPL37 TMSB4X RPL8 RPL35A PLEC EIF2S2 YWHAB PKM FTL LDHA ANXA2 ENO1 RPS27 RPL37A RPL12 PALLD RPL19 RPL31
S100A6 RPL35 RPL34 RPS27A CANX RPL27A RPS23 ALCAM RPS29 GNB1 CALR EIF1 INTS6 RPL7A RPL32 IFITM1 PGK1 RPL26 RPS12 IL1RAPL1 RPS11 S100A2 RPL36 RPL36A GUK1
RPS16 CALU RPL30 RPLP0 ACTG1 VDAC1 SCD SLC35F3 RPS14 RPL28 RPL5 RRBP1 RPS3 MARCKS S100A11 NAP1L1 RPS4X CAV1 SF3B2 LGALS1 SH3BGRL3 PPDPF PSMA7 STAU1 PSD3
